Gene list: CPC005 HA1E 24H-indirubin-3-oxime-10.0
Species: Homo sapiens
Database: Enrichr library LINCS L1000 Chem Pert
Set type: genes differentially expressed after treatment with a drug or compound
Resource: https://clue.io/

Up-regulated or higher (51):
- DYNC2LI1 (dynein cytoplasmic 2 light intermediate chain 1)
- CPNE6 (copine 6)
- SNCA (synuclein alpha)
- EMX1 (empty spiracles homeobox 1)
- ERLIN1 (ER lipid raft associated 1)
- PRNP (prion protein (Kanno blood group))
- CACNA1I (calcium voltage-gated channel subunit alpha1 I)
- EP300 (EP300 lysine acetyltransferase)
- ADH5 (alcohol dehydrogenase 5 (class III), chi polypeptide)
- CALHM2 (calcium homeostasis modulator family member 2)
- ZSCAN2 (zinc finger and SCAN domain containing 2)
- CRY2 (cryptochrome circadian regulator 2)
- B3GALT1 (beta-1,3-galactosyltransferase 1)
- JMJD7 (jumonji domain containing 7)
- COL8A2 (collagen type VIII alpha 2 chain)
- HNRNPA3 (heterogeneous nuclear ribonucleoprotein A3)
- EXT1 (exostosin glycosyltransferase 1)
- ABAT (4-aminobutyrate aminotransferase)
- LILRB3 (leukocyte immunoglobulin like receptor B3)
- ASRGL1 (asparaginase and isoaspartyl peptidase 1)
- PRKCI (protein kinase C iota)
- UBR7 (ubiquitin protein ligase E3 component n-recognin 7)
- DSE (dermatan sulfate epimerase)
- FYN (FYN proto-oncogene, Src family tyrosine kinase)
- COX7A2 (cytochrome c oxidase subunit 7A2)
- CPA4 (carboxypeptidase A4)
- PRAF2 (PRA1 domain family member 2)
- BTF3P11 (basic transcription factor 3 pseudogene 11)
- APOA1 (apolipoprotein A1)
- ABCA1 (ATP binding cassette subfamily A member 1)
- PPP1R7 (protein phosphatase 1 regulatory subunit 7)
- KCNJ12 (potassium inwardly rectifying channel subfamily J member 12)
- CEP97 (centrosomal protein 97)
- ERG28 (ergosterol biosynthesis 28 homolog)
- ZSCAN18 (zinc finger and SCAN domain containing 18)
- DRD2 (dopamine receptor D2)
- INTS9 (integrator complex subunit 9)
- ERGIC3 (ERGIC and golgi 3)
- RPAP1 (RNA polymerase II associated protein 1)
- GTSE1 (G2 and S-phase expressed 1)
- PTPN21 (protein tyrosine phosphatase non-receptor type 21)
- TG (thyroglobulin)
- CDHR1 (cadherin related family member 1)
- ATP6V0C (ATPase H+ transporting V0 subunit c)
- ZWILCH (zwilch kinetochore protein)
- CSNK1A1 (casein kinase 1 alpha 1)
- KIR3DL1 (killer cell immunoglobulin like receptor, three Ig domains and long cytoplasmic tail 1)
- NRP1 (neuropilin 1)
- C2CD5 (C2 calcium dependent domain containing 5)
- CRB1 (crumbs cell polarity complex component 1)
- ITGA4 (integrin subunit alpha 4)

Down-regulated or lower (54):
- ACOX1 (acyl-CoA oxidase 1)
- ADRA1A (adrenoceptor alpha 1A)
- ALPL (alkaline phosphatase, biomineralization associated)
- APBB2 (amyloid beta precursor protein binding family B member 2)
- APOE (apolipoprotein E)
- ARID3B (AT-rich interaction domain 3B)
- ARMH3 (armadillo like helical domain containing 3)
- ARRB2 (arrestin beta 2)
- ASF1B (anti-silencing function 1B histone chaperone)
- ASPH (aspartate beta-hydroxylase)
- ATF7IP (activating transcription factor 7 interacting protein)
- ATP2B1 (ATPase plasma membrane Ca2+ transporting 1)
- ATP2C1 (ATPase secretory pathway Ca2+ transporting 1)
- ATXN2L (ataxin 2 like)
- BABAM2 (BRISC and BRCA1 A complex member 2)
- BBS4 (Bardet-Biedl syndrome 4)
- BOP1 (BOP1 ribosomal biogenesis factor)
- CACNG5 (calcium voltage-gated channel auxiliary subunit gamma 5)
- CCDC144A (coiled-coil domain containing 144A)
- CD7 (CD7 molecule)
- CDC23 (cell division cycle 23)
- CEP85 (centrosomal protein 85)
- COCH (cochlin)
- DNAI2 (dynein axonemal intermediate chain 2)
- DTNA (dystrobrevin alpha)
- FGA (fibrinogen alpha chain)
- FUBP1 (far upstream element binding protein 1)
- GLP2R (glucagon like peptide 2 receptor)
- GNB5 (G protein subunit beta 5)
- GNL3L (G protein nucleolar 3 like)
- GOLGA1 (golgin A1)
- GP9 (glycoprotein IX platelet)
- GPR65 (G protein-coupled receptor 65)
- H4C4 (H4 clustered histone 4)
- HAVCR1 (hepatitis A virus cellular receptor 1)
- HCG4B (HLA complex group 4B)
- IKBKE (inhibitor of nuclear factor kappa B kinase subunit epsilon)
- IL16 (interleukin 16)
- LOC100134713
- LSM14A (LSM14A mRNA processing body assembly factor)
- MTCL1 (microtubule crosslinking factor 1)
- OGFRL1 (opioid growth factor receptor like 1)
- PLS1 (plastin 1)
- POU3F2 (POU class 3 homeobox 2)
- PRRC2C (proline rich coiled-coil 2C)
- PTPN1 (protein tyrosine phosphatase non-receptor type 1)
- REX1BD (required for excision 1-B domain containing)
- SLC13A4 (solute carrier family 13 member 4)
- SLC5A6 (solute carrier family 5 member 6)
- SMNDC1 (survival motor neuron domain containing 1)
- SOX11 (SRY-box transcription factor 11)
- SPDL1 (spindle apparatus coiled-coil protein 1)
- STAMBP (STAM binding protein)
- TWF2 (twinfilin actin binding protein 2)
